Perturbed factor: PCNA (DataSet_03_210)
Organism: Homo sapiens
Source: KnockTF
Method: differential expression after knockdown or knockout of a transcription factor or cofactor; direction is not given

Most changed genes, in the source's order (500):
SAMD9, AGR3, IFI44L, IFI44, CMPK2, PSMB8, IFIT3, BST2, IFI27, COL5A2, HERC5, CRISP3, IFIT1, PSMB9, FGF13, TRANK1, ABCA12, DDX60, HMCN1, UBE2L6, BAX, SCUBE2, IFIT2, LAMP3, AKR1C3,
SHFL, GBP3, ERRFI1, OAS1, AGR2, NMI, OAS2, DSCR8, TRIM16, ELAPOR1, COL3A1, CEACAM6, PARP12, XAF1, IGFBP3, CALCR, NBPF4, SULF1, TNFSF10, PARP9, MUCL1, RIGI, SP110, PKIB, ADM,
USP18, MX2, CDH18, UBE2M, BLNK, FOXI1, CCDC83, CPE, ARNT2, IFITM1, PKIA, UGT2B15, ASCL1, UBE2E2, RLN2, OPHN1, CSTA, DDX60L, MX1, TMEM140, SYBU, PLCB4, CEACAM5, IFIT5, SOX9,
FAT1, ATP6V0A4, SLC2A10, UGDH, BATF2, KRT6A, MAP4K3, ISG15, TAP1, CDCA7L, RTP4, APOD, ITM2A, FILIP1L, MAP3K14, S100P, PCDH8, SOX2, GALNT7, STAT1, CCR1, BMP5, IFIH1, LGALS3BP, ARMCX2,
GPRIN3, TRIM22, NUPR1, COBL, KCNJ8, CALB2, PIP5K1A, TIMP2, AP1S1, C14orf132, MYO16, STT3A, B3GALNT1, PMAIP1, IGF1R, HS3ST3A1, PHOSPHO2, AHR, KLF4, PAPSS2, TCF15, DTX3L, ZNF516, CAV1, SNRNP40,
GCHFR, FHL1, GRB14, RPS11, CTHRC1, SETBP1, COL21A1, SFXN1, MRPL16, MAP2, TFF3, MOCS3, SNAP25, PCNA, HLA-A, PLS1, ISG20, STEAP4, SAMHD1, MACC1, SGPP1, ANXA1, GFRA1, BAK1, VAV3,
GPR65, RRAGB, C1orf226, SLC16A14, PLSCR1, TAP2, GPX8, SH3BGRL, SGPP2, MEIS1, PXDN, CRLF3, NLRC5, MTCP1, PRR19, HOMER1, DLST, NUCB2, HAPLN1, SCIN, GPRASP1, MLLT11, SNX8, RDX, COL4A6,
ERC2, OAS3, NFKBIZ, NECTIN4, RDH12, DUSP4, SLITRK6, EDN1, TPK1, TEX14, CSGALNACT1, PLEKHN1, LRFN1, BCL7C, SLC39A7, SELL, SAXO6, RASL11A, ARL13B, PARP14, CASP7, ARRDC4, NRIP1, HLA-C, HERC6,
TMEM212, CRISPLD1, YKT6, FSIP1, ZNFX1, FZD6, MB, RND3, EML1, ZNF738, HLA-B, SP100, RBM43, TRPC1, DDX4, IRF7, RBM14, TAF1D, MNS1, RORC, KLK11, OASL, WIPI1, IL17D, TFF1,
ST3GAL5, OPRL1, SERPINA1, KIF3A, CXCL14, CA2, MATK, RNF149, VAT1L, MTFMT, N4BP3, SPINK4, GBP1, TM4SF1, GBP2, ATP8B2, SMAD1, MBOAT1, TRIM38, RSAD2, SLC16A4, MUC1, JSRP1, ZNF185, CADPS2,
KRT3, ADORA2B, SSR2, PRTN3, TCEAL8, PBX4, EPDR1, CYP1A1, SIDT1, MUC16, PRRG1, SCARNA15, SUCNR1, TRIB2, A1BG, ABCA5, SLC46A3, PCDHB16, PPIB, GRAMD1C, VTCN1, PRRT3, LXN, LOC257396, CCDC77,
GLRX, SPRY2, PIGH, MAPK8IP1, TOMM22, RAMP3, SLC16A9, NAT1, SCAF1, TMEM87B, STING1, LDAF1, UPK3A, CCDC68, TRIM21, SASH1, NTN4, MRPL11, CES1P1, PCDH19, SDCBP, CD59, SLC26A2, FNDC8, SYCP2,
PTK2B, BAMBI, GIMAP2, TMEM123, STIP1, MYOG, GON7, PTGES, SLK, CTSH, SPDYE2, SPATA31G1, HINT3, GPR137C, EIF3I, ENC1, THOP1, TMEM231, CYFIP2, BCAS3, FAR1, RBBP8, SIGLEC15, B3GNT8, GLCE,
OR14J1, RPS6KC1, ARMCX1, HEATR4, POLR2J2, EIF2AK2, SLC19A2, PAQR5, ANKRD2, CTSC, ADAM2, PADI3, FOLR1, MATCAP1, EIF4EBP1, LYSMD3, CDK5, PDZK1, FAS, PLCXD3, MYLIP, CGA, REXO1, COL12A1, TMEM268,
TNFRSF12A, IFI35, PYDC1, PIN1P1, OPTN, CHUK, GDAP1L1, GNL3L, SIPA1L1, COX7A1, H2BC21, GZMB, PRKAG3, CENPV, MOCS1, AKR1B10, PGR, MLKL, RSPRY1, DUOXA2, EPRS1, S100A16, APPL2, WDR47, MOV10,
BSG, DNAJC17, CEBPE, CAPN8, PDE1A, MANSC1, PCDHB14, LSM2, CD36, TDRD7, ALOX12B, TMEM160, HLA-J, BNIP3L, F9, ZNF680, OR8D2, KIF5C, ERBB4, MYH10, CYP1B1, CAPN2, TMEM150C, SLPI, POLQ,
DNASE2B, GGT5, SLC20A1, TRIM69, PAK1IP1, RSPO1, BMP2, GPRC5B, NAPSA, APOL3, S100A14, PARP10, PSMC3, SNORA71B, WDR83, DENND4A, CNFN, RFPL3, ZNF432, C9orf152, EMILIN3, SLC41A2, DOK5, IRF2, ZSWIM6,
PTGFRN, TP53INP2, NR4A2, H1-1, GPATCH2, TECTA, RBM3, ZSWIM5, SCD5, S100A8, TMEM267, CRIPAK, TRIM41, DUSP15, LYPD6B, DLL1, RYR1, SHISA5, PYGL, PITX3, CDK2AP2, GHRH, MTA1, THOC6, TRIM5,
NDRG3, CXCR4, LPCAT1, KCNC2, IFNB1, ARRDC3, PPM1B, GSDMD, SS18L1, HNRNPA1, DRAP1, ISYNA1, PAN2, WDR18, GPI, RPUSD1, DSP, ADA, STX17, RSPH1, USP38, IFITM3, RAB30, EXTL1, H4C8,
CALCOCO1, GNG5, LENG1, CIRSR, IL27RA, PKP3, WASF3, H4C5, RNF112, FLYWCH2, ARMCX3, ZPBP2, SLC38A3, WASHC4, GCC2, KRT33A, ATP8B1, BMP4, SYT8, APOE, EXTL2, SPATA17, ZG16B, IGSF1, ANKRD39
